Organism: Mus musculus
Source: Enrichr library RummaGEO DrugPerturbations 2025
Set type: genes differentially expressed after treatment with a drug or compound
Resource: https://rummageo.com/

Up-regulated or higher (965):
2900026A02Rik, Aadac, Aamp, Aars1, Abat, Abca1, Abcb11, Abcb6, Abcb7, Abcc3, Abcc6, Abcd3, Abcg5, Abcg8, Abhd2, Abhd6, Acaa1a, Acaa2, Acad11, Acads, Acadsb, Acadvl, Acbd5, Acox1, Acox2,
Acp2, Acsf2, Acsl3, Acsl5, Acsm1, Acsm5, Adamts13, ADH1C, Adh4, Adh5, Adi1, Adipor2, Adk, Adra1b, Adrm1, Adtrp, Afg3l2, Afm, Agmat, Agmo, Agpat3, Agt, Agxt, Ahcy, Ak2,
Ak3, Akap1, Akr1d1, Alad, Alas2, Alcam, Aldh1l1, Aldh2, Aldh5a1, Aldh7a1, Alg10, Alg11, Alg6, Als2, Ambp, Amdhd1, Amfr, Ang, Angptl3, Ankrd52, Ap3m1, Aph1a, Apoa2, Apoa5, Apob,
Apoc2, Apoc3, Apoc4, Apoe, Apof, Apom, Aqp9, Arcn1, Arf4, Arf5, Arfgap2, Por, Arhgap42, Arl1, Arl5a, Arl5b, Arsa, Asgr2, Asic5, Asl, Aspg, Atad1, Atf5, Atf6, Atg13,
Atg3, Atg5, Atg7, Atg9a, Atl2, Atl3, Atp11c, Atp13a3, Atp5mc3, Atp7b, Atp9a, Atrn, Atxn7l3b, Azgp1, Azin1, B2m, B4galnt1, Baat, Baiap2l1, Bbox1, Bcap31, Bckdha, Bcl3, Bcl9l, Bdh1,
Bet1, Bhlhe40, Bhmt2, Blvrb, Bmp1, Bmp10, Bst2, C1rl, C2cd2, C8a, C8b, C8g, Ca1, Ca5a, Cald1, Cant1, Canx, Cpb2, Cbs, Ccdc47, Ccs, Cct8, Cd164, Cd302, Cdc50a,
Cdc50b, Cdh2, Cdip1, Cdk5rap3, Cds2, Cdv3, Cebpb, Cebpe, Cebpg, Celf1, Cept1, Cers2, Ces4a, Cfb, Cfi, Chchd10, Chp1, Chst13, Cimip3, Clcn2, Cldn1, Cldn12, Cldn14, Cldn3, Clptm1,
Clptm1l, Clu, Cmas, Cmtr1, Cnbp, Cnih1, Col18a1, Colec10, Colec11, Colgalt1, Comt, Copb1, Cope, Cops6, Copz1, Cox5a, Cox7c, Coxfa4, Cp, Cpn2, Cpt1a, Creb3, Creb3l3, Creg1, Crip2,
Crot, Csk, Csrp3, Scp2, Cth, Ctsh, Ctsl, Ctsz, Cxadr, Cyb5r3, Cpn1, CYP21A2, Cyp27a1, Cyp2e1, CYP2F1, Cyp4v3, Cyp51, Cyp8b1, Cyth1, Dad1, Daglb, Dars1, Dcaf11, Ddb1, Ddi2,
Ddost, Ddrgk1, Ddt, Decr1, Decr2, Dennd5b, Deptor, Derl1, Derl2, Desi1, Dgcr2, Dhcr24, Dhcr7, Dhdh, Dhrs1, Dhtkd1, Dhx58, Dipk2a, Dmgdh, Dnajb2, Dnajc22, Dnajc25, Dnajc3, Dnase2b, Dnpep,
Gpt, Dpagt1, Dpp4, Dpy19l1, Dpyd, Dpys, Dsc2, Dsg2, Dtx3l, Dus1l, Ebp, Ebpl, Ece1, Echs1, Eci1, Eci2, Edem1, Edem2, Eef1a1, Eef1b2, Eef2, Lbp, Ei24, Eif2b4, Eif2s2, EIF2S3,
Eif4a1, Eif4ebp2, Eif4g1, Eif5a, Eif6, Ell2, Elovl2, Elovl3, Emc7, Enho, Epb41l4b, Epha1, Ephx1, Ephx2, Eprs1, Erap1, Erg28, Ern1, Etfa, Etfbkmt, Etfdh, Etnk2, Etnppl, Eva1a, Evi5,
F10, F12, F7, F9, Faah, Fabp2, Fads1, Fads6, Faf2, Fah, Fam114a1, Fam20a, Fbp1, Fbxo31, Fcgrt, Fdx1, Fech, Fetub, Fga, Fgb, Fgd6, Fgg, fh, Fhip2a, Fitm2,
Fkbp8, Fmo5, Fn1, Fndc3a, Fndc4, Foxred1, Fpgs, Fpr1, Ftcd, Furin, Fxyd1, Gaa, Gabbr2, Galk1, Galm, Gamt, Ganab, Gc, Gcat, Gcdh, Gcgr, Gchfr, Gdf2, Gfra1, Ggcx,
Ghrl, Gimd1, Gjb1, Gjb2, Glo1, Glrx5, Gls2, Gltpd2, Glud1, Glul, Glyctk, Gmps, Gne, Gnpnat1, Gns, Golim4, Gorasp2, Got2, Gpat4, Gpcpd1, Gpld1, Gpr146, Gpr155, Gprin3, Gpt2,
Gramd1c, Grb14, Grhpr, Grn, Grpel1, Gsap, Gstk1, Gstt1, Gstz1, Gucd1, Gys2, Gzf1, H13, Haao, Habp2, Habp4, Hacd3, Hacl1, Hadha, Hadhb, Hagh, Hand2, Hao1, Hc, Hdac11,
Hdhd3, Hdlbp, Hebp1, Helz2, Hes6, Hfe, Hgd, Hgfac, Hibch, Hjurp, Hjv, Hmbs, Hmgcl, Hmgcs2, Hook1, Hpd, Hpgd, Hpn, Hsd11b1, Hsd17b10, Hsd17b11, Hsd17b13, Hsd17b2, Hsd17b4, Hsd17b6,
Hsd3b7, Hspb8, Hspd1, Dap, Iars1, Ibtk, Icmt, Ido2, Igf1, Igfbp2, Igfbp4, Ikbkg, Il1r1, Il1rap, Il6ra, Ilf2, Ilrun, Immp2l, Inhbc, Insc, Insr, Ipo7, Iqgap2, Irf7, Itih1,
Itih2, Itih3, Itm2b, Iyd, Kcnab2, Kcnn2, Kdelr1, Kdm5c, Kif1b, Klkb1, Kmo, Kng1, Kpna1, Kpna2, Krt18, Krt8, Kyat3, Kynu, Lamp1, Lamp2, Larp1, Lcat, Lclat1, Ldah, Ldha,
Ldlr, Ldlrap1, Leap2, Lect2, Lgals8, Lgals9, Lhpp, Lhx2, Lifr, Lipc, Lipg, Lman1, Lman2, Lmbrd1, Lonp1, Lonp2, Lpgat1, Lpin2, Lrit1, Lrit2, Lrp1, Lrrc3, Lsr, Ltbr, Lurap1l,
Mafb, Man1a, Man2a1, Maob, Map2k3, Gckr, Mapk1ip1l, Marchf6, Marf1, Mars1, Masp1, Masp2, Mast3, Mat1a, Mavs, Mbd1, Mcfd2, Meiob, Mgam, Mgst1, Mia2, Mia3, Mief1, Mims2, Minpp1,
Mip, Mlycd, Mmp15, Mmp19, Mmut, Mocos, Mocs1, Mgat1, Mogs, Mpdu1, Mpnd, Mpst, Mpzl2, Mpzl3, Mrpl17, Mrps18b, Msrb1, Mtarc2, Mtdh, Mttp, Mvk, Myo1b, Naa60, Naa80, Nadk,
Nadk2, Nags, Naprt, Nars1, Ncln, Ncoa4, Ndfip1, Ndrg2, Ndst1, Necab1, Necap1, Nectin2, Nek6, Nfic, Nfix, Nhsl3, Ninj1, Nipsnap1, Nit2, Nlrp12, Npc1, Nploc4, Nr0b2, Nr1d1, Nr1d2,
Nr1h3, Nr1i2, Nr5a2, Hrg, Nrn1, Nsmf, Nsun2, Ntn3, Nucb1, Nudcd2, Nudt7, Nup155, Oaf, Oat, Oaz1, Ociad2, Ogfr, Olig1, Onecut2, Opa1, Oplah, Optn, Os9, Osgin1, Otc,
Otulin, P4hb, Pacsin3, Pah, Paqr9, Pard3, Parp9, Pcdh1, Pcmtd1, Pcsk6, Pctp, Pcyox1, Pcyt1a, Pde3b, Pdia5, Pdia6, Pemt, Perp, Pex11g, Pex14, Pex16, Pex19, Pex26, Pex5, Pex5l,
Pex6, Pglyrp2, Pgm1, Pgrmc1, Phb2, Phyh, Pid1, Pigr, Pigt, Pik3ap1, Pja1, Pkdcc, Pla1a, Pla2g12b, Plbd2, Plcxd2, Plin5, Plk3, Plpp3, Plpp5, Pm20d1, Pnkd, Pnpla7, Pnpla8, Pnpo,
Polr2l, Pomp, Ppa1, Ppib, Ppip5k2, Ppp1r15b, Prdx1, Prdx4, Prdx5, Prep, Prg4, Prkcsh, Prkd3, Proc, Prodh2, Proz, Prpf19, Prpsap1, Prrg2, Psen2, Psma1, Psma5, Psmb4, Psmb5, Psmb7,
Psmc1, Psmd2, Psmd9, Pstpip2, Ptpmt1, Pttg1ip, Pxdc1, Pxmp2, Pygl, Qprt, Qsox1, Rab14, Rab43, Rab5if, Rad23b, Ranbp10, Rangap1, Rapgef4, Raph1, Rarres2, Rcbtb1, Rcl1, Reep6, Retreg2, Retreg3,
Retsat, Rgn, Rgp1, Rhou, Rmdn2, Rmdn3, Rmnd5a, Rnase4, Rnf103, Rnf114, Rnf13, Rnf130, Rnf141, Rnf149, Rnf213, Rnf4, Rnh1, Rora, Rpl3, Rpl7l1, Rps27l, Rps7, Rrbp1, Rtf2, Rxra,
Saa4, Sacm1l, Sar1b, Saraf, Sardh, Sc5d, Scap, Scarb1, Scarb2, Sdc1, Sdc2, Sdc4, Sdr42e1, Sdr9c7, Sec14l2, Sec16b, Sec23a, Sec24a, Sec24c, Sec24d, Sec31a, Sec61a1, Sec61b, Sec63, Selenoi,
Selenoo, Selenop, Selenos, Selenot, Sema4g, Sephs2, Septin9, Serbp1, Serinc1, Serinc5, Serp1, Serpina10, Serpina12, Serpina6, Serpinc1, Serpind1, Serpinf1, Serpinf2, Serping1, Sft2d1, Sftpd, Sh3d19, Shfl, Shld2, Shmt1,
Shpk, Shroom1, Shtn1, Sidt2, Sigmar1, Sil1, Slc10a1, Slc16a1, Slc16a2, Slc17a2, Slc19a2, Slc1a2, Slc20a2, Slc22a23, Slc25a13, Slc25a20, Slc25a22, Slc25a23, Slc25a44, Slc26a1, Slc27a4, Slc29a1, Slc2a2, Slc2a9, Slc30a1,
Slc30a10, Slc31a1, Slc35d1, Slc35d2, Slc35e1, SLC35E2B, Slc35f5, Slc37a4, Slc38a2, Slc38a3, Slc38a4, Slc39a14, Slc39a7, Slc39a9, Slc40a1, Slc41a2, Slc46a1, Slc46a3, Slc66a2, Slc6a13, Slc71a2, Slc7a2, SLCO1B3, Slco2a1, Smarcd2,
Snd1, Sntb1, Sod1, Xdh, Sord, Spcs1, Spcs2, Sppl2a, Srd5a1, Srm, Srp72, Srpra, Srrm4, Ssr1, Ssr3, Ssr4, St3gal1, St3gal3, St3gal4, St3gal5, Stap2, Stard10, Stat2, Stat3, Stbd1, Stk4,
Strap, Sult1b1, Suox, Surf4, Tacr1, Tapt1, Tbc1d24, Tdo2, Tedc2, Tex2, Tex264, Tfpi2, Tfr2, Tgds, Tgfa, Timcc, Timm8a1, Tinagl1, Tlcd4, Tm4sf4, Tm7sf2, Tm9sf1, Tm9sf2, Tm9sf3, Tm9sf4,
Tmbim6, Tmed2, Tmed5, Tmed7, Tmem167, Tmem19, Tmem205, Tmem208, Tmem219, Tmem243, Tmem248, Tmem38b, Tmem41b, Tmem50a, Tmem86b, Tmem97, Tmprss6, Tmt1b, Tmx1, Tob1, Tom1l2, Tomm70a, Tor1a, Tor1aip2, Lcp1,
Tpp2, Tprkb, Trabd, Trafd1, Tram1, Trim25, Trip4, Trpc4ap, Tspan12, Tspan31, Tst, Ttc13, Ttc23, Ttc38, Ttc39b, Ttc39c, Ttpa, Ttyh2, Tut7, Txndc15, Txndc5, Txnl1, Tymp, Uba1, Ube2d3,
Ube2l6, Ubqln1, Ubr3, Ugp2, Ulk2, Upb1, Urad, Uroc1, Urod, Usf3, Uso1, Usp14, Usp18, Vamp8, Vcp, Vipr1, Vkorc1, Vkorc1l1, Vmo1, Vtn, Wbp1l, Wdtc1, Whamm, Xbp1, Xiap,
Yars1, Yipf1, Yipf3, Yme1l1, Zbtb16, Zbtb37, Zbtb7b, Zcchc24, Zdhhc6, Zdhhc9, Zfand6, Zfpm1, Zmpste24

Down-regulated or lower (739):
Galntl5, Dmrtb1, Tdrd6, Chpt1, Hdac6, Susd3, Mapt, Itga3, Cds1, Wnk1, Emx2, Slc52a3, Ctdspl, Oaz2, Tcaf1, Erbb2, Cby2, Arl2bp, Nol4l, Gnai1, Gnb5, Cabs1, Garin3, Cyba, Cd200,
Cd24a, Wtip, Igfbp5, Ctnnal1, Dusp15, Osbpl3, Smtnl2, Fam107a, Cryab, Sfrp1, Tnfrsf21, Osr2, Ehf, Hmx2, Igfbp7, Sox17, Mrtfa, Wls, Fbxo36, Bicc1, Uaca, Myl6, Tfap2b, Aspa, Cox6b2,
Sfrp4, Arl3, Allc, Ints6l, Akap8l, Sh3bp4, Zfp641, Fam20b, Myom1, Tmem139, Trpv6, Rab3il1, Vill, Idh3a, Aebp1, Agpat1, Thbd, Stk39, Tulp3, Gipc2, Cck, Cetn1, Tpm4, Tmco5a, Cdc14a,
Mep1b, Cnbd2, Limk2, Clic1, Lurap1, Tmem247, Hoxa11, D630045J12Rik, Ndufa12, Acsm3, Add3, Thap4, Atp6v1c2, Spata18, Gas6, Irx1, Cachd1, Cers3, Kank4, Aldoa, Rrm2b, Fam151a, Slc4a3, Hoxb6, Spz1,
Fermt1, Pdk3, Rab3ip, Apbb2, Slc6a8, Exoc3l4, Akr1a1, Kif2b, Cdr2, Bsnd, Vdr, Dab2, Kcnj16, Hoxc9, Clstn1, Jag2, Lmo4, Rgs22, Cfap95, Pgam2, Caskin2, Pacrg, Wnk4, Sfxn3, Gng12,
Pdzd2, Gramd1b, Rhcg, Prima1, Mcoln3, Hhatl, Cyfip2, Pdgfb, Fbxo44, Garin4, Edn3, Odc1, Csrp1, Spem3, Prom2, Afap1, Acta2, Sim2, Trib2, Hmgn3, Espn, Cspg4, Klf4, Prr5, Cimip2a,
Odf1, Rph3al, Timp3, Hoxc11, Fundc2, Cylc2, Hexb, Syt8, Cndp2, Depdc1b, App, Mogat1, Slc7a9, Akr1b1, Isyna1, Lrrc66, Papolb, Apbb1, Acsbg2, Pdzk1, Iqcf3, Abhd14a, Ppic, Nphs1, Sh3bgrl3,
Ahcyl2, Thbs2, Psca, Samd12, Anks6, Ccdc33, Ca5b, Lmo1, Irgc, Spata21, Msn, Pdha1, Taf9b, Zfp503, Sema3g, Plcz1, Arhgef2, Dpep1, Myo5c, CMTM2, Gmpr, Abr, Afap1l2, Fstl1, Ano6,
Necap2, Ddx4, Ccer1, Bcam, Nupr1, Pkia, Plscr2, Ndufs8, Zdhhc1, Cep126, Capn13, Slc30a2, Gltp, Pgap6, Rab34, Hoxd3, Spint1, Sptbn1, Selenom, Oxgr1, Itga8, Upk3a, Trps1, Rgl1, Fam117b,
Pth1r, Prm1, Ap1s3, Pmfbp1, Ppm1h, Oxct2a, Nherf2, Ift57, Pitpnm3, Myo19, Tanc1, Notch4, B9d1, Tyw3, Tspan3, Col5a2, Bbs2, Spem1, Mrps21, Angpt4, Ralgds, Csrp2, Atp2a3, Vil1, Cst8,
Atp5if1, Efcab6, Stard8, Spata16, Mroh7, Agap1, Bspry, Rflnb, Arhgap10, Tmem207, Ptpn13, Krt80, Hoxb9, Snx31, Tpd52, Esrrb, Enah, Pebp4, Glis1, Hoxb7, Trim47, Sap25, Ush1c, Myof, Gpx8,
Cd63, Garin5b, Mfap3l, Dnajc12, Wasf3, Plagl1, Slc8a1, Ltbp1, Tfap2a, Cavin3, Tpm2, Esrrg, Dok4, Bicdl1, Hoxd8, Gls, Ccser2, Emp1, Myh11, Lhx1, Kcne1, Glod5, Papss1, Piwil1, S100a4,
Dync2li1, Tchhl1, S100a6, Ace, Fmnl1, Cfap69, Gtsf1, Actl7b, Hspa12a, Nkx3-1, Pfkp, Slc25a19, Fmo2, Lrrc8b, Hspa1a, Spire1, Tctn1, Enpp6, Kctd19, Sim1, Limch1, Rnf183, Tchh, Bdh2, Tmem45b,
Ssu2, Maf, Hoxc6, Zfp579, Pbx1, Neurl1b, Mpped2, Dlg5, Golm2, Cux1, Nfyc, Antxrl, Lamb1, Tagln, Nphp1, Kctd17, Atp6v1b2, Dnaaf19, Pkp4, Pbxip1, Smco2, Ampd3, Sncg, Tnp1, Epb41l1,
Zfp821, Ddit4l, Tmem252, Tssk2, Atp8b3, Kcnj15, Eid2, Hoxb2, Slc25a4, Rgs11, Ppip5k1, Spmip3, Epb41l3, Ubqlnl, Ttc12, Calca, Calml4, Spata31f3, Ccng1, Gga2, Rmnd1, Apoo, Hoxd9, Shroom4, Slc6a20b,
Tfec, Sh3rf2, Spa17, Stx3, Shd, Rb1, Podxl, Gng11, Prkd1, Cuedc1, Tekt1, Cckar, Fosb, Capstert, Mecom, Rpl26, Zc2hc1a, Eeig2, Card10, Sestd1, Ccdc107, Arhgap18, Marchf9, Pet100, Jun,
Alpl, Rap1gap2, Pi4ka, Emx1, Rhpn1, Lpl, Rragd, Gcnt1, Cfl1, Kif23, Lrrk2, Id4, Myo7b, Tab1, Tmem52b, Gpx3, Phc1, Acot13, Clic5, Sesn2, Tdrd3, Gsg1, Git1, Nipsnap2, Hoxa10,
Cfap57, Efhd1, Dtx3, Pakap, Ptpn18, Cryl1, Plxdc2, Smim1, Bend5, Prm2, Pgf, Cldn19, Ldhd, Tmem229a, Bmp7, Cers5, Gpr160, Rp1, Nherf4, Syne4, Smo, Rasl11b, Peds1, Tpm1, Mast2,
Bmp4, Misp3, Rhov, Syt14, Phgdh, Akap4, Myl9, Arpp19, Eif4g3, Kif20b, Osbpl5, Lrrc1, Acot9, Arhgap24, Slco3a1, Cycs, Ttc29, Krt7, Aoah, Ppp1r1a, Lama5, Smtn, H2aj, Plcg2, Agps,
Stx7, Gatm, St6galnac2, Slc25a36, Nes, Lctl, Cndp1, Armh1, Ctbp2, Ncoa7, Fancd2os, Snx8, Pde6d, Nedd9, Acss1, Aktip, Cfap410, CKMT1B, Podn, Far1, Gpx4, Col4a1, Slc5a1, Dmtn, Cav2,
Susd2, Acyp2, Glis2, Inpp5j, Myo15b, Pom121l2, Macrod2, Renbp, Steap2, Hmgb4, Muc19, Ggt1, Pde4c, Cwh43, Bod1, Ift43, Aco2, Spmip5, Tfcp2l1, Degs2, Morn2, Ca2, Scoc, Wwc2, Bex3,
Ubl4b, Hoxb4, Efcab5, Oxct1, Rab11fip5, Sptan1, Acy3, Wwtr1, Mroh2b, Ndrg1, B3gat2, Palm, Zbed3, St8sia1, Upk2, Pax8, Calm3, Sod3, Pfn2, 4833439L19Rik, Stxbp4, Ezr, Aif1l, Sema3b, Cd34,
KIAA1614, Insrr, Arhgef7, Dnase1, Dpep3, Actrt2, Spata6, Gata3, Cldn16, Rhoc, Ptpn23, Tnfaip8, Tbc1d1, Rab11fip3, Mrps6, Pter, Tbx2, Psat1, Mcam, Fank1, Krt5, Atp6v1g1, Sfpq, Tnn, Fbf1,
Tagln2, S100a11, Ccdc185, Drc4, Sh3tc1, Ndufv3, Foxi1, Prdm5, Odf4, Asb9, Ankrd13c, Hoxa7, Qrich2, Mvb12b, Ssbp4, Cchcr1, Cystm1, Ica1, Dnajb8, Sap30, Adam15, Galk2, Mok, Slc18a1, Tmem117,
Itga6, Ldhb, Mapre2, Pkd2, Slc4a9, Alx1, Gnas, Cimip1, Synpo2, Txndc2, Tbc1d19, Tex48, Snn, Rap1gap, Pfdn5, Uap1l1, Pacc1, Chd9, St14, Prr15l, Bex4, Pdzk1ip1, Ppp1r16b, Spesp1, Dusp18,
Slc5a11, Erich2, Clba1, Nme8, Smim24, Tm4sf1, Hoxc10, Ccdc81, Phldb1, Slc26a1, Plp2, Map4k2, Castor2, Atp11a, Ripor1, Fscn3, Clip2, Rergl, Hoxd10, Fastk, Tesc, Mpv17l, Slc7a7, Adamts1, Crocc,
Pak1, Lamc1, Nudt19, C1qtnf12, Trabd2b, Duox1, Sec14l1, Drosha, Ptpdc1, Nhs, Ndufb4, Fgf9, Cda, Mgp, Daam2, Ninl, Ybx1, Glb1l2, Cotl1, Spata4, Prr30, Usp20, Ccdc181, Col1a1, Bid,
Dnaaf1, Cbx6, Cacnb3, Svopl, Tln2, Evc, Kazn, Ift122, Hoxc5, Lgals3, Tns1, Ppp2r3a, Prr35, Zfp827, Idh3g, Gprc5b, Mturn, Actg1, Wnt11, Pde6a, Ckb, Slc25a35, Slc12a3, Tmem238l, Trim7,
Pou3f3, Cyp2s1, Cc2d1b, Sparcl1, Notch3, Spef1, Snx1, Dock9, Kbtbd11, Dpy19l2, Zfp474, Marchf10, Ildr1, Emcn, Htra1, Phactr2, Myl12b, Patj, Osbpl6, Pip4k2c, Thra, Pkm, C1qtnf3, Rps6kb2, Lypd4,
Ldhc, Cfap96, Lmcd1, Chst11, Plekhb2, Ndufa5, Hk1, Plau, Afap1l1, Aldh3a1, Vwa1, Fhl1, Glb1l, Eps8

Gene list: GSE210655 3 V 2 CISPLATIN MOUSE
Study: GSE210655
